# S0-EE-YAXR_0.01uM

Organism: Homo sapiens
Source: Harmonizome dataset NIBR DRUG-seq U2OS MoA Box Gene Expression Profiles
Set type: drug perturbation
Association: gene-drug perturbation associations by differential expression of gene following drug perturbation
Measurement: gene expression by RNA-seq

Dose=0.01uM, 6-Nonylpyridine-2,4-diol, GPR84 agonist;Potent GPR84 Agonists targeting GPR84 (Novartis, 127045422)

Increased expression (41):
- BUD31 (BUD31 spliceosome associated protein)
- UBB (ubiquitin B)
- PPDPF (pancreatic progenitor cell differentiation and proliferation factor)
- RPS5 (ribosomal protein S5)
- SNRPB (small nuclear ribonucleoprotein polypeptides B and B1)
- RPL37A (ribosomal protein L37a)
- RPL18 (ribosomal protein L18)
- NDUFA3 (NADH:ubiquinone oxidoreductase subunit A3)
- DDTL (D-dopachrome tautomerase like)
- SSNA1 (SS nuclear autoantigen 1)
- MICOS13 (mitochondrial contact site and cristae organizing system subunit 13)
- EIF5AL1 (eukaryotic translation initiation factor 5A like 1)
- TNNT1 (troponin T1, slow skeletal type)
- NDUFAF8 (NADH:ubiquinone oxidoreductase complex assembly factor 8)
- ATOX1 (antioxidant 1 copper chaperone)
- KRT17 (keratin 17)
- LGALS1 (galectin 1)
- MRPL14 (mitochondrial ribosomal protein L14)
- RPL35A (ribosomal protein L35a)
- NDUFB7 (NADH:ubiquinone oxidoreductase subunit B7)
- DPM3 (dolichyl-phosphate mannosyltransferase subunit 3, regulatory)
- COX6B1 (cytochrome c oxidase subunit 6B1)
- RPS9 (ribosomal protein S9)
- GAPDH (glyceraldehyde-3-phosphate dehydrogenase)
- TIMM17B (translocase of inner mitochondrial membrane 17B)
- COX8A (cytochrome c oxidase subunit 8A)
- BOP1 (BOP1 ribosomal biogenesis factor)
- MFGE8 (milk fat globule EGF and factor V/VIII domain containing)
- TPM2 (tropomyosin 2)
- RPLP2 (ribosomal protein lateral stalk subunit P2)
- NF2 (NF2, moesin-ezrin-radixin like (MERLIN) tumor suppressor)
- TUFM (Tu translation elongation factor, mitochondrial)
- RERGL (RERG like)
- NDUFB10 (NADH:ubiquinone oxidoreductase subunit B10)
- RPL8 (ribosomal protein L8)
- HSPB1 (heat shock protein family B (small) member 1)
- CST3 (cystatin C)
- ATP5MF (ATP synthase membrane subunit f)
- NDUFA11 (NADH:ubiquinone oxidoreductase subunit A11)
- C19orf33 (chromosome 19 open reading frame 33)
- TMEM205 (transmembrane protein 205)

Decreased expression (13):
TNFAIP1, TMEM41A, CAPN15, PNMA2, ADGRA3, NAB1, C2orf42, COPS7A, TPT1, EIF4G2, CNN3, IFNAR2, EIF1

Link: https://pubchem.ncbi.nlm.nih.gov/compound/127045422
